Set: GSE135030 11 V 9 FLUDARABINE HUMAN
Species: Homo sapiens
Database: Enrichr library RummaGEO DrugPerturbations 2025
Study: GSE135030
Set type: genes differentially expressed after treatment with a drug or compound
Resource: https://rummageo.com/

Up-regulated or higher (1104):
CRTAM ZNF92 INA TUT4 ST6GALNAC3 ZNRF3 PALM2AKAP2 CLVS1 KIF18A HM13 ANLN BLNK TEX30 RASSF1 PPIA ZNF358 RASAL1 ACAA2 POLE2 ZNF595 PLAG1 RAD51AP1 OTULINL COMTD1 SCAMP1
ZP3 ZFY PIK3C3 MMAB TRIM31 LRP11 POLK ZNF107 TRIB2 GNB4 ERAP2 GPX7 NIBAN3 IGF2BP3 SEPTIN3 DNMBP HOMER1 MGAT4A PRTFDC1 AK8 RAD54B ZNF326 NMT2 CHCHD2 PLCXD1
FAM53A SLC35G1 TFRC DUSP28 PCDHA6 PROC DCK H2AC12 ZNF850 EME1 CCNB1 HIP1R CDC45 JARID2 ST6GAL1 BRIP1 HSD17B7 AUTS2 LAMTOR4 OAT CR2 ALPK2 HAUS3 CLEC4M PIGV
TRAPPC6A E2F8 SLC19A2 MTG1 DDX3Y ZNF605 NBPF3 PRR18 LOC102724023 BMPR1A SLC17A9 FAM114A1 LIPE RPSA2 WDR4 ATAD3B FBP1 GNLY OTOGL GTF2H3 NEIL3 MAPK13 HSD17B8 PGK1 BET1
NUCB2 EEF1AKMT2 RUNDC3B DHX32 RPS21 MS4A7 BSPRY TSPAN14 H2AC20 SNX25 SMIM11 CYP11B2 TMEM198 ADAP2 DPM1 SSBP2 GPER1 PRR5 ZNF429 MAP4K4 SNTA1 CNNM4 RTKN2 AUH PSPH
ZC3H12B RFC4 TCF7L2 CEP15 TMEM255A BMP8B TXNDC16 ASPM KCTD6 KIAA1958 SLC23A1 ATG10 PEG10 FUOM ZNF100 SYTL1 CBX3 RNF130 TMEM156 GINS2 MASTL ARPC1A LY86 DENND1B KLF3
DENND2C HEY1 GEN1 STK17A PTAFR CD99 CYB561 TTC39C FANCI PPP2R3C FCGR2B FAM161A SLC33A1 HDAC7 LDLRAD3 CYP2R1 LSM5 IL13RA1 MFAP3 C12orf76 VASH2 CENPK ACOT2 ITGB3BP ORC6
EPB41 TMEM65 CD79B H1-5 PLAAT2 ACAD11 NRN1 TRHR STARD13 SRSF10 ABHD6 TRABD2A CERCAM FZD9 AACS RMI2 SLC16A9 OAF KLHL23 TMEM141 ERCC6L RPL35 HSPA13 EGF CDC6
GGH CENPM IGF2BP2 CKS2 TMEM38A SATB1 CDC7 ADAMTS7 WWC1 FLT1 LARP1B NACC2 ALG5 KDM5D HELLS CRACR2B PON2 VPS29 RPS18 FGFRL1 SRPRB SIX4 CWF19L1 COG3 EIF1AY
SUSD3 RFC2 C3 TRMT10A VPS50 NUDCD2 CYCS TK1 FOXR1 SEC11A RAPGEF2 CENPO TIAM2 ZDHHC6 PSMG4 IFT25 SUN1 SYT17 TNFRSF10D LYL1 HCN3 HADH RLN3 CLCN6 FCRL3
CUX1 LGMN MGAT5 HTR3A PNPT1 PAQR8 EXOSC8 SAPCD2 SETD7 ESCO2 SEC61G SIVA1 CNGA1 SNAP25 PCLAF FANCD2 TGFBR3L C12orf42 TREML2 P3H2 MMP1 LGALSL ISG20 ARL4A YPEL2
DNAJB9 SLC2A5 ALOX5AP PATL2 THOC1 RRM2 SEC61B ARHGAP12 RPL17-C18orf32 SMIM10 CENPU PRKCE CDC16 AFF3 EPN2 TGDS STK38L FZD2 KIAA1549 DDX60L EPB41L5 OLFML2A VAV3 PLA2G12A RASGRP2
HMGB1 CHKA TBC1D16 DPYSL4 LAPTM4B SYDE2 UAP1 SCMH1 TRA2A TRAF5 DENND2D CARS2 FKTN DNAJC25 KREMEN2 SELENOF KANK2 C5 SCART1 NRCAM CENPP TTK OSCAR FILIP1 CDCA5
CLMB SMCO4 TNRC6C SLC25A37 ZNF236 SPC25 THAP9 SASS6 ROMO1 DPP4 P2RX5 PTK2 ADAM17 LARS1 H3C7 FAM131A ZNF395 DIPK2A ATP6V1G1 PPP1R3E GEMIN7 MESD CDCA7L RLIG1 RBPMS2
NCS1 MACROD1 BHLHE23 ADAM9 CCNB2 BRCA1 FLT3 RNASEH2B USP13 GPR183 KATNAL1 H2BC4 ARHGAP6 HMGCS1 RAD18 TMSB15C TAL2 NFATC1 TBC1D9 ARSG IL10 DDTL NAA20 EDEM3 ARSK
CD55 ZNF273 HILPDA IRAK3 PAIP2B USP9Y LDLR JSRP1 CREG1 UIMC1 FMNL2 FJX1 NRIP1 SMYD2 IFT22 C3orf52 ANKRD6 GAA YAE1 TSPAN3 TFR2 SH3YL1 KCNE2 CELSR2 ADPGK
RASA3 COL4A4 ECE1 PALD1 TANK GAS2 JAM3 TLR1 MAP3K8 COQ4 TMTC4 IL17D NCBP2AS2 DHFR GSDME E2F2 SH3RF3 MPST ZFAT ELOVL6 PRKAR2B UAP1L1 AMZ1 H2AC11 RMI1
VLDLR KIF24 VWA1 TOP6BL IGF1R DPY19L4 IDI1 ACYP1 LYPLAL1 ZDHHC4 ELL3 EDEM2 SLC9D1 BCL2L14 TMOD1 NUP155 EFCAB11 UXT H2BC11 N4BP2 ARL16 IL16 ZNF680 NUP107 PTPN13
DUT ANKS6 ELF2 MEI1 JHY PXK PLAC8 STIL TCFL5 PPP2R3B INSIG2 PDE4A TBL2 ATP5MF HSBP1L1 RECK SLC31A1 KNTC1 PLEKHA7 DENND1A ALG2 H2AC7 FAM89A MICAL3 CD300C
KLHL14 LDHC CBY1 AICDA HAVCR2 SLC7A8 FUNDC2 SFXN2 NGLY1 CHI3L2 GDA INPP5F SLC7A7 MZB1 PFN2 CELSR3 GJD3 RAD54L RPS13 ACY1 LCLAT1 PRELID3A GPC5 VRK1 METTL6
PLXND1 RAB9B ATG12 GRAMD1C ZFYVE16 AGMAT B3GALT9 RORA PEX11A PRDX4 ZNF138 TSTD1 PHACTR1 SPIRE2 LILRA2 ERO1B PELI1 ANO7 SLC25A4 ACTR6 SCRT1 CCNE2 PIK3AP1 MIOS PSMA4
C16orf96 BCHE PRXL2A AVL9 PDE8A SLC35D4 DBF4B RFC5 NIPAL1 CHLSN IKZF1 ZGRF1 CDK1 SIMC1 FAR1 ZSCAN12 DPM3 STX3 STIM2 SLC15A4 CAAP1 MLXIP TLR6 PPIB RUBCNL
LYPD6B KLHL5 ZBTB26 RECQL4 ERLEC1 ADD3 TRIT1 NUDT2 CKS1B HDGFL3 STK32C HSPB9 MAN1B1 FIGNL1 CR1 DTX1 BCL2L10 FBXO43 TMEM255B SMYD3 LRRTM4 ZNF718 PARPBP FNTA TMEM97
CCDC167 SLC39A4 UBE2T DMTF1 KIF27 TMEM117 CARHSP1 MAD2L1 TP53INP1 NEDD8 IMPA2 TANC1 GARNL3 IFRD1 TRIQK POMT1 CLEC1B LILRA1 CAMK4 ABCA1 SLC50A1 MRRF GPR160 TWSG1 HSBP1
NETO1 SLC43A1 LBHD1 ITGA4 AGTPBP1 C2orf81 RNF125 RPL18A PILRA KCNA3 PDZD2 YBX2 SPTLC1 MRPS6 TIMD4 TLR10 DBN1 CCDC110 LONP1 MRS2 LMLN SNRPA1 BUB3 SMC4 PPP1R26
GCHFR C17orf58 WDR62 DPH7 PIK3R6 PHTF2 CDK13 ATP8B3 FKBP11 KLHL8 HSCB NFYB CHRNA6 CDCA7 TUBGCP3 SFTPA2 PHGDH FAM133B FLVCR1 CABP1 VDAC3 SLC26A6 INSR UBTD2 PKNOX1
BCL6 POGLUT2 PPIH SLC7A5 PM20D2 SETD4 PTPDC1 MYC CD19 MSANTD3 SDC1 MAPK12 DSCC1 CGREF1 NUF2 DEPDC1 MAJIN GINS1 ITM2A DUOXA2 YIPF6 C8orf33 NFIL3 DDX39A LAMA5
KLHL13 P2RX2 SMARCD3 ARHGEF4 RAB3B KCTD7 LONRF2 UPF3A PDE5A METTL17 SLC35E4 ERN1 PSMG3 ZNG1B POLE3 OPN3 SCAI PTRH2 GZMK ANXA2 MND1 ZNF85 ID3 DIAPH3 SRSF2
DEPDC1B GRAP2 GVQW3 UQCRQ H4C15 CASP8 STARD3NL POMP TICRR H2BC13 FAIM TGFBR1 REC8 CAMK1D SCT GALE DCLRE1C DERL3 MIS18BP1 PBK PLEKHH2 ZNF518A ICA1L NCAPG LZTFL1
CBFA2T3 BIRC5 NCAPG2 MROH8 ZNF655 SCML2 SERPINF1 ARHGEF7 SKA1 FNDC3B FCGR2A FCGR3B TMEM116 ZNF165 AGPAT5 C21orf58 EZH2 ZNF22 CDKN2C PANX2 C15orf62 PEAK1 HENMT1 SGCE HIP1
ANKLE1 GSTCD RAB33A CR1L CCDC74A EMB PTPRF PALLD CCDC138 H2AC21 INTS10 LOC102724560 ING5 HMGN2 RCCD1 FBXO34 RPE PCID2 TXN2 STX2 ACACA GNL3 NDUFAF6 ID2 PSMA3
CASP8AP2 ARRDC4 ENPP4 SPTBN2 GMNN MPLKIP TEX10 MORN1 TTC28 STARD5 SNX30 ZDHHC23 SAMSN1 FAM171A1 MZT2A RUMY2 NT5DC2 GCNT2 BLM RAVER2 MED30 MVK H2BC26 RHOBTB3 EYA1
SLC35F5 ZNF23 DNA2 GZMM ZNG1A ORC4 TERT AK4 CLMN RPA3 C1orf21 RNASEH2C HINFP TMEM135 BIVM PRNP TMPRSS3 POLR2H RBL1 GLRA3 ZNF367 RTL6 TXNIP EVL GGCT
TMSB4Y KDF1 PKN3 FRMD4B HAGHL TMEM243 CAV1 FCGRT AMMECR1 ADGRL1 LGALS12 ZNF878 SEPTIN7 KCTD20 ANKH ZNF853 IFT80 GTF2IRD2B RERE CPAP DAPK2 WDR17 RGPD8 THOC3 TRAM1
HMX3 ZBTB8A HLA-DRB3 CDC25C FNDC10 ATP5MJ ENPP7 ZNF391 KIF15 DCAF4 EFCAB13 COCH CENPL COX6C PPM1L MMRN1 UROS EXOSC2 SIRT5 CETP RABEPK FGD2 RPS27A ZNF511 NOBOX
TBC1D12 PTPN2 BCL7A NIPSNAP2 ANKRD37 STEAP3 NPRL3 CCDC150 ELOVL7 MYL2 NDC80 ASS1 TMEM39A HMMR GRK1 QTGAL COA1 MGMT UGT8 HTR6 GPALPP1 STOM SNRPD2 ECT2 USHBP1
EPB41L4B OR1J1 GPM6A MYL12BP2 UTY RIPOR2 TESMIN SCML1 STK17B IL5RA MBTD1 MSH5 LTB SELL SLC16A6 BAIAP2 SPON2 MMP15 RNASEH2A FANCA DMKN PLK4 PARVG PTPN3 FCGR2C
OXLD1 KLRF1 TAGAP NHP2 OSTC KLRC1 CCDC18 PRKD3 TGFBR3 DTYMK OSER1 LCK APOLD1 VMP1 LOXL2 CDCA3 SEL1L3 RIMKLA MYBL1 ZCWPW1 MELK IFI44L CD47 CTNNAL1 TNFRSF10A
PUS7 SNRNP48 ACTL10 MYO7B B3GALNT1 POPDC1 CMC4 WWOX SNRNP25 BANK1 ATAD5 HHAT COQ2 CD83 PGM3 TMEM143 CXCR4 AIF1 MCRIP2 LARGE1 CCDC78 CREB5 PLEKHF2 IAH1 H2AC14
DCAF17 CDKN3 RFC3 ZNF207 MCM8 OIP5 ARHGAP24 SGO1 EXO1 PDSS1 RAD51 DNASE1L3 UQCC4 SNX22 TMEM192 CHST2 SUCO STKLD1 NEMP1 CEP295 KIF22 SLC35G2 NREP RPS4Y1 LPGAT1
APLN PDE3B SERPINB6 DYNC2I1 FYN ACKR3 ACTR3B NCAPH CD27 PAPOLB HPDL SGK3 TBX10 RABGGTB H2AZ1 EPAS1 CHPT1 FIRRM TMED2 WDR35 TMEM132D NXT2 SUMF1 SHLD1 PRKAR1B
CCNA2 FANCC B3GLCT PHOSPHO1 WHRN AGBL5 EMID1 NOD1 GLUL IL19 VGF FZR1 CHCHD7 DRC4 G2E3 MYLIP MRPL32 FAN1 NCF4 SLC39A10 STAT4 PXMP2 CREM SMARCB1 HSH2D
DLGAP3 BHLHA15 MACROH2A1 HDHD5 RHOH LACTB2 DDX55 HJURP ZFAND6 PPP1R35 COX4I2 GLRX3 KLHL2 PSMA2 RPS7 FEZ2 DLGAP5 STMN1 MELTF CELSR1 OCLN NEK2 ICA1 GPCPD1 TPBG
ATP2B4 SDHAF3 COLEC11 CNGA4 PSTPIP2 HTRA1 GDPD5 TUBB8B C19orf81 CCDC187 UST H3C13 POLE4 BUB1B JAM2 E2F5 CLIC4 TBXT PDIA5 TMEM14B NUDT6 GREB1 SH3GLB2 RP9 PDCD4
SLC25A36 MCTP1 CENPI WDR38

Down-regulated or lower (720):
ABCB4, ABCD2, ABHD4, ABR, ACADM, ACADS, ACAP1, ACOXL, ACTA2, ACTN1, ADA, ADA2, ADAM2, ADAM22, ADCY9, ADGRD1, ADGRE1, ADGRG5, ADGRG6, ADGRL2, AFAP1L2, AFDN, AGO2, AGPAT4, AHNAK,
AHRR, AJAP1, AKAP13, AKIP1, AKR1C2, ALDH1L1, ALOX5, AMPD3, ANKFN1, ANKRD30A, ANKRD44, ANO10, ANO5, ANOS1, ANTXR2, ANXA1, ANXA4, AOC1, APOBEC3H, APOL6, ARHGAP20, ARHGAP23, ARHGAP26, ARHGAP32, ARHGAP9,
ARHGEF11, ARHGEF12, ARHGEF3, ARHGEF6, ARMCX2, ARMCX5, ARRB1, ASCC3, ASPH, ATF7, ATL1, ATOX1, ATP1B1, ATP7A, B2M, BACC1, BACE2, BBOX1, BCAS3, BCL11B, BCL2L11, BCL9L, BCR, BEND4, BORCS5,
BORCS6, BRD10, BTN3A2, C14orf132, C4A, C5AR1, CA4, CACNA1E, CACNG3, CADPS2, CALHM2, CAPN2, CARMIL1, CASP1, CAVIN2, CBLN2, CBY2, CCL3, CCL4, CCL4L2, CCND2, CCR7, CCSAP, CCSER2, CD164,
CD200, CD28, CD38, CD4, CD44, CD6, CD84, CD86, CD93, CDC37L1, CDC42BPA, CDH17, CDH8, CDK18, CDPF1, CEMIP2, CEP85L, CERS6, CES5A, CFLAR, CHD3, CHIC1, CHRM3, CLCF1, CLDN1,
CLDN14, CLEC16A, CLEC17A, CLEC2D, CLIC2, CLIC6, CLNK, CLTB, CMBL, CNRIP1, CNTNAP1, CNTNAP4, COL8A1, COQ10B, CPA2, CPEB2, CPEB4, CPNE8, CREBBP, CREBRF, CRISP3, CRYBG1, CRYZL2P-SEC16B, CSAG1, CSF1,
CSRNP2, CST3, CT45A10, CT45A5, CTAG2, CTC1, CTDSPL, CTNND2, CTTNBP2NL, CXCL12, CXCR3, CYBB, CYP2J2, CYP2S1, CYS1, CYTL1, DCAF4L2, DCAF8L1, DENND4C, DEPP1, DGKI, DHRS12, DHRS7, DIP2B, DLGAP1,
DMD, DMRT2, DMRTA1, DNAH17, DNAJB5, DNAJC6, DNMT3A, DOCK5, DOCK9, DSE, DUSP4, DYNC1H1, EDA2R, EDIL3, EGR3, EHHADH, EIF2AK3, EIF4G3, ELAVL4, EMILIN2, EMX1, ENTPD2, ENTREP2, EPHB1, EPS8,
ERCC6, ESAM, ETHE1, ETV1, ETV3L, EXPH5, F13A1, F2R, FAM110B, FAM120B, FAM169A, FARP1, FASN, FAT4, FATE1, FBN1, FBXW7, FCRL4, FDX1, FDXR, FERMT1, FGD6, FGFBP1, FHIP1A, FLCN,
FLG, FLNA, FMNL3, FMO3, FNDC3A, FNIP2, FOXA2, FOXN3, FOXO3, FREM1, FSCN1, FSTL3, FSTL5, FUNDC1, FUT7, FXYD2, FXYD5, FXYD6-FXYD2, GABARAP, GABRA3, GABRA4, GABRA5, GABRQ, GADD45A, GAGE12J,
GBP1, GBP2, GBP5, GHR, GLB1, GLDC, GLIS3, GLS2, GNAQ, GNS, GPC4, GPR132, GPR137B, GPR15LG, GPR39, GPRASP2, GPRC5D, GRAMD1A, GRAMD1B, GRB10, GRIN2A, GRK3, GSK3B, GSPT2, GUCY1A1,
H3C7, HAAO, HBE1, HCFC2, HCK, HDAC9, HDGFL1, HELB, HIVEP1, HIVEP3, HLA-A, HLA-DMB, HLA-DQA1, HLA-DRB3, HLA-E, HMCN1, HNF1B, HNF4G, HNRNPLL, HOOK1, HOXC6, HPSE, HS3ST3B1, HSD17B14, HSD17B4,
HTR1B, HTR1F, ICOS, IDS, IFI27, IGF2R, IGFBP4, IL13RA2, IL1B, IL1R1, IL21R, IL23R, IL2RA, IL4I1, ILDR1, INKA2, INPP4A, INPP4B, INTS6L, IPCEF1, IQSEC1, IRAK4, IRF6, IRGQ, ISCU,
ITGAL, ITGB7, ITGB8, ITM2B, ITPR2, JADE2, JAG1, JAK2, JUP, KCND2, KCNJ2, KCNJ3, KCNMA1, KCNN3, KCTD1, KDM4C, KIAA0232, KIAA0513, KIAA1217, KIF13B, KIF3A, KITLG, KLF9, KLK1, KMT2D,
KRT3, LAG3, LCE1C, LCE1E, LCE1F, LGALS3BP, LIF, LINGO1, LINGO2, LMO3, LMO4, LOC102724428, LPIN1, LPL, LRIG3, LRRC4C, LY6D, LY9, LZTS1, MACC1, MACF1, MACROD2, MAGEA6, MAGEC1, MAGED1,
MALRD1, MAP2K4, MAP3K21, MAP3K4, MAP3K5, MAP3K9, MAP9, MARCO, MARCOL, MARVELD1, MAST3, MAST4, MBOAT2, MCAM, MCC, MCOLN2, MECP2, MEF2D, MEI4, MEX3B, MICAL1, MMP16, MNDA, MOB1B, MOB3B,
MON2, MOXD1, MPRIP, MREG, MSR1, MT2A, MTARC2, MTO1, MTUS1, MUC16, MVP, MYCBP2, MYEOV, MYH10, MYH7, MYO16, MYO1E, MYO5A, MYO6, MYOF, NALF1, NBEAL2, NCALD, NCBP3, NCKAP1L,
NCKAP5, NCOA1, NCOR1, NCOR2, NCR2, NDEL1, NDFIP1, NDRG1, NECTIN4, NEDD4L, NEDD9, NEURL3, NIPAL3, NLRP2, NOL4, NOL4L, NPDC1, NPNT, NT5DC1, NTRK2, NUP43, OAS1, OAS3, OCA2, OGDHL,
OLAH, OR2I1, OR2V1, OR51B4, OSTM1, PAG1, PAGE5, PARP9, PATJ, PAX9, PBX3, PBXIP1, PCDH10, PCGF2, PCMTD1, PCTP, PDLIM5, PEX5L, PHLPP2, PHYHIP, PIK3C2B, PIK3CB, PIK3R3, PIP5K1B, PITPNA,
PITX2, PKN1, PLA1A, PLA2G4A, PLAGL1, PLBD2, PLCG2, PLEC, PLEKHG1, PLEKHM1, PLEKHO2, PLK2, PLXNB1, PNKD, POGZ, POLR2A, POU2F3, POU3F1, PPARA, PPFIBP1, PPM1M, PPP1R12A, PPP2R2C, PRDM1, PRKCSH,
PRL, PRLR, PRR13, PRRG4, PRRX1, PSD3, PTEN, PTGES2, PTMS, PTPN14, PTPRE, PTPRJ, PTPRM, PYHIN1, RAB3GAP1, RABGAP1L, RACK1, RALGAPA1, RALGAPA2, RAPGEF5, RASGRP1, RASGRP3, RB1, RCBTB2, REV3L,
RFTN1, RGS16, RGS2, RHOC, RIC1, RIGI, RIMBP2, RIMS2, RIN3, RIPK1, RIPK4, RNASEK, RND3, RNF133, RNF152, RNF19B, ROBO1, ROBO2, RORB, RPL22L1, RPL26, RPRM, RPS12, RTP1, RUBCN,
RUNX1, S100A11, S100A2, S100A6, SAMD5, SAT2, SCAND3, SCD5, SCN3A, SCO2, SEMA5A, SERINC1, SERINC2, SERPINA4, SERPINB1, SESN1, SESN3, SGCZ, SGMS1, SGMS2, SGPP2, SH3D19, SHC3, SHROOM3, SIPA1L3,
SIRPG, SLC24A5, SLC2A13, SLC36A1, SLC43A2, SLC44A5, SLC4A3, SLC6A12, SLC6A4, SLC7A2, SLC7A6, SLFN11, SLFN12, SLFN13, SLIT2, SMAD1, SMAD3, SMARCD1, SMIM22, SMOC2, SNAPC3, SNTB1, SNX27, SNX9, SOCS2,
SORL1, SOS1, SOX13, SOX4, SPANXA2, SPATA18, SPECC1, SPHKAP, SPOCK2, SRGAP2B, SSTR2, SSX1, ST3GAL6, STAC, STAP2, STING1, STK32B, STXBP6, SULF2, SYNE1, SYNE3, SYT12, SYT15B, SYTL2, TACC1,
TAMALIN, TBC1D30, TBK1, TBX15, TCL1A, TDO2, TEAD1, TENM3, TENM4, TENT5A, TEP1, TESPA1, TET1, TGFBI, THEMIS, TIAM1, TIMP1, TLN2, TM2D3, TMEM132C, TMEM138, TMPRSS15, TMTC1, TNFAIP3, TNFRSF17,
TNFSF4, TNIP3, TP53, TPST2, TRAF3, TRANK1, TRIB1, TRIM38, TRIM49B, TRIM8, TSPAN11, TSPO, TSPYL5, TTC9, TTLL7, TULP4, TVP23C-CDRT4, TYRP1, UBA7, UBD, UBR5, UGT2A3, UNC13B, USP12, USP34,
UTRN, VANGL2, VCAN, VCX, VIM, VPS53, VRK2, WWTR1, XK, XPC, YPEL5, ZBED6, ZBTB38, ZBTB4, ZC3H12C, ZDHHC21, ZEB1, ZFAND3, ZFC3H1, ZFYVE1, ZIM3, ZMAT3, ZNF160, ZNF175, ZNF197,
ZNF234, ZNF283, ZNF318, ZNF322, ZNF418, ZNF432, ZNF462, ZNF516, ZNF518B, ZNF561, ZNF615, ZNF641, ZNF652, ZNF766, ZNF772, ZNF808, ZNF845, ZNFX1, ZSCAN23, ZZEF1
